# TGFBR2 KNOCKOUT MOUSE GSE45968 SAMPLE 2026

Organism: Mus musculus
Source: KEA3, kinase perturbations GEO library
Content: genes that change after a single kinase is perturbed (GEO study)

Genes (268):
Hectd2os Iqcm 2310002L09Rik 2900092D14Rik 5033430I15Rik 5430421B17 5930403N24Rik 6230424C14Rik Jcad A930003A15Rik Ablim3 Ache Actn3 Adamts20 Adamts8 Adamtsl3 Adrb1 Aldh1l2 Ampd1 Angptl1 Angptl7 Ankrd1 Aqp1 Aqp4 Arhgap36
Asb4 Asb5 Aspn Atp1b4 B3galt2 Bco1 Bmp5 Bmper Bnc1 Btnl9 C1qtnf7 Cacna1s Cacna2d1 Cacna2d3 Calcb Calcr Cap2 Ca8 Casq1 Casq2 Ccdc141 Ccne1 Cd36 Cdc6 Cdh4
Cep135 Chsy3 Cilp Cited1 Ckmt2 Cldn5 Clec1a Clec4a2 Clec4a3 Clip1 Col11a1 Col19a1 Col22a1 Cpa3 Csrp3 Cxcl5 Cyp26b1 Cys1 Arfgef3 Dact1 Dbx1 Dcx Ddn Ddx3y Dkk4
Dmp1 Dner Dock10 Dpt Dram1 Dusp3 E2f2 Eif2s3y Epha4 Exo1 F13a1 Fabp4 Fat3 Fbln5 Fgf5 Fgf6 Fhl2 Fhod3 Fibin Fli1 Frmd3 Fsd2 Fzd4 Fzd8 Gas2
Gata3 Gatm Gbp7 Gja5 Gpm6a Gpr17 Grem1 H2az2 H3f3b H4c2 Hacd1 Has3 Hdc Hs3st1 Hspb3 Hspb7 Ibsp Ide Igfbp3 Igtp Il1rapl2 Il33 Ildr2 Iqgap2 Irgm2
Itga1 Itga4 Itga8 Itga9 Kbtbd8 Kcna5 Kctd12 Kera Klhl13 Klhl40 Knl1 Lama4 Lamc1 Ldb3 Lifr Limch1 Lmcd1 Lmod2 LOC100040601 Loxl2 Lpar1 Lsm8 Lyve1 Mamdc2 Map1b
Marchf11 Mboat2 Meox1 Mfap4 Mlip Mmrn1 Mn1 Mndal Mns1 Mnx1 Moxd1 Mrc1 Msc Mtr Musk Myf6 Myh8 Myl2 Myl9 Mylk4 Myom1 Naalad2 Nalf1 Nap1l2 Ndnf
Neb Negr1 Nfia Nkd2 Nkx2-5 Nkx3-1 Nnat Nnmt Nolc1 Npnt Nrap Nrk Ntmt2 Ogn Omd Padi2 Pakap Pamr1 Pantr1 Pcdh18 Pcp4 Pcp4l1 Pde1a Peg10 Pf4
Pgam2 Pla2g7 Plac1 Plekhh1 Plppr4 Plscr2 Pnma8b Pou3f3 Ppm1e Ppp2r3a Prkaa2 Prkg2 Prnp Prokr2 Prom1 Prss35 Ptgir Pwwp3b Pygm Rarres1 Rasl10a Rgs7bp Rps9 Rrm2 Rsad2
Ryr1 Sacs Scn3b Serpinb1a Shisa2 Six1 Slc16a12 Slc25a18 Slc35f3 Smpx Sulf2 Synpo2l Sytl2 Taf2 Tbx15 Tceal7 Tcf15 Tecrl Tfap2b Tgfbi Thbs2 Thbs4 Tlcd4 Tll2 Tmem132c
Tmem169 Tmem204 Tmem255a Tmem59l Tnc Tnnt3 Trdn Trim54 Ttf2 Ttn Uty Vash2 Vegfd Vgll2 Vgll3 Wnt16 Wnt5a Xirp1
